# INSR knockdown 96h A375

Organism: Homo sapiens
Source: Enrichr library L1000 Kinase and GPCR Perturbations
Set type: genes differentially expressed after knockdown, knockout, mutation or overexpression of the named gene
Resource: https://clue.io/

Up-regulated or higher (300):
ABO, ACSS3, ADAMTS12, ADCY1, ADGRE3, ADGRG3, ADORA1, ADRA2C, AFDN, AFF2, AGAP2, AGGF1, AGL, AGTR2, ANKH, ANKRD12, AP4S1, APEX2, ARHGAP1, ARHGAP25, ARHGEF38, ATN1, AURKB, AXIN1, B4GALT7,
B9D1, BBS9, BECN1, BIN3-IT1, BRAP, BUB1B, C2orf42, C8ORF60, CA5A, CACNA1C, CACNA1F, CASP4, CASP9, CBARP, CBFA2T2, CCNK, CCR8, CCT5, CD101, CDADC1, CDON, CEACAM4, CEP104, CEP295, CHAT,
CHPF2, CHRNB3, CHRNE, CLCA4, CLCN7, CLOCK, CNR2, COMT, CPLANE2, CRELD1, CRHR2, CSRNP3, CYP11B2, CYRIB, DDX4, DEPDC5, DHRS12, DMC1, DNAJC16, DOHH, DRD5, DRG2, DUSP21, DYNC2H1, ECSIT,
EDDM3A, EDDM3B, EFCAB6, EN1, ERCC2, ESS2, FAAP24, FAM114A2, FAM215A, FBXO21, FCF1, FFAR3, FZD9, GALR2, GAS8-AS1, GBX1, GCAT, GCKR, GCM1, GCNT4, GH2, GLI2, GPR45, GPR68, GPR75,
GRIK3, GTF2H1, H1-6, HDAC5, HESX1, HGC6.3, HIC1, HIF1A, HOOK2, IER3IP1, IFNA2, IFNA21, IL12RB1, IL1RAPL2, IL23A, IL9R, INPP5J, INPP5K, INTS3, ISG20L2, ITM2B, ITPK1, KCNA10, KCNB2, KCND3,
KCNJ10, KCNMB3, KCNQ4, KDM4B, KDM4C, KIAA1654, KIF25-AS1, KPNA5, KRT36, KRTAP1-1, LAMC2, LGALS3, LIM2, LINC02249, LOC100130741, LOC100131532, LOC100134713, LOC257152, LPAL2, LRFN3, LRP3, LRRC49, LTB4R2, LUZP4, LY6G6E,
MAMLD1, MAPK8IP3, MC2R, MC5R, MDM4, ME2, MEF2D, MEG3, METTL4, MFSD11, MGC2752, MGC2889, MGP, MIA2, MLLT1, MPG, MTRF1L, MYCT1, NBR2, NFKB2, NMUR1, NOP14-AS1, NPBWR2, NPTX2, NPVF,
NSG1, NTNG1, OPRD1, OR11A1, OR2J3, OR6A2, OR7A10, OSBPL10, OSGIN2, OXCT2, P2RX3, P4HTM, PAK1, PARVA, PCCA, PCYT1B, PDLIM4, PDZD2, PDZD7, PGLYRP1, PHF14, PHF3, PIGL, PKDREJ, PLAAT1,
PMS2P4, POLM, POU2F2, POU4F3, PPBPP2, PPP4R4, PRKCE, PRKG1, PRND, PRODH, PTCD2, PTHLH, PTPN1, PTPN21, PVT1, PXN, RAB2A, RAD51B, RAG2, RASSF8, RBM39, RGS14, RGS6, RLBP1, RNF17,
RNF41, RPA4, RPS6KA6, RTEL1, SDK2, SIK2, SIRT3, SIRT4, SLC12A6, SLC24A1, SLC2A4, SLC35G2, SLC38A7, SLC43A1, SLC7A4, SMARCA2, SNCB, SOBP, SOX1, SOX14, SPAG8, SPSB3, SPTB, SPTLC2, SRCAP,
SSTR5, ST8SIA3, STK10, SUGP1, SUPT5H, TAAR3P, TAB1, TACR1, TAP2, TAPBP, THRB, TIPRL, TMEM74B, TMOD2, TNP2, TONSL, TPT1P8, TRAPPC6A, TRIO, TRIP11, TRMT2A, TRPA1, TSKS, UBE2I, UGGT2,
UNC93A, USP2, USP29, VAV3, VCPIP1, VPS39, VPS54, WBP4, WDR25, WHR1, XRCC6, ZBBX, ZBTB17, ZBTB22, ZC2HC1C, ZFYVE26, ZNF10, ZNF205, ZNF215, ZNF254, ZNF335, ZNF460, ZPR1P1, ZSCAN32, ZXDB

Down-regulated or lower (300):
AAAS, ABCG4, ABRAXAS2, ACAD10, ACOT9, ADAM17, ADAM20, ADAM5, AKAP5, ANKMY1, AP1B1, ARNT2, ASAP3, ASIC1, ASMTL-AS1, ASTE1, ATAD3A, ATAD5, ATG10, ATP6V0A2, AURKA, AVL9, AZGP1P1, BMAL2, BRWD1,
BUB1, CACNG1, CALCA, CAMK4, CAPN1, CASKIN2, CBL, CCDC198, CCDC28B, CCDC82, CCHCR1, CD58, CDC20, CDK2, CELA2A, CENPI, CENPS, CER1, CLCN5, CLPS, CNGB3, CNOT8, COTL1, CPA1, CPLX2,
CPS1-IT1, CPSF1, CSF2RB, CSTF2, CT55, CT62, CTNND1, CYLC1, CYLC2, CYP2A13, CYP2A7P1, DCX, DDIT4, DDX3X, DDX47, DEFA4, DEGS1, DNM1, DNM2, DPF2, DPH5, DPYSL4, DUSP3, EEF1A1, EEF1G,
EIF3J, ELF2, EP300, ERCC3, ERMP1, EWSR1, EXOG, EXT1, F12, F2RL3, FAM66D, FER1L4, FEV, FGF23, FNDC11, FOXE3, GAPDH, GARNL3, GDE1, GEMIN7, GEMIN8, GJA1, GJB3, GLP1R, GNAT3,
GPRIN2, GTF2A2, GTF2B, GTF3C5, HABP4, HDAC6, HJURP, HMGCS1, HTR5A, HTRA2, HYDIN, ICAM3, IFNA10, IFNA6, IGH, IGHG1, IKZF4, JAK3, KCNC3, KCNJ14, KHK, KIF5C, KIR3DX1, KLF12, KLF8,
KRT35, KRT37, KRTAP5-9, KSR1, LAMA1, LAT2, LDHAL6B, LENEP, LGALS13, LIMD1, LOC100287483, LSG1, MAGEB4, MAP3K9, MAPKAPK3, MARCHF6, MCM3AP, MED13, MEN1, MLLT10, MRPS12, MRPS22, MTMR8, NCBP1, NDUFA9,
NDUFB6, NIN, NLE1, NME8, NOL10, NPHP1, NPPA, NR2F6, NRF1, NUP188, OR10C1, OR12D2, OR52A1, OTULINL, OXA1L, PADI1, PAFAH1B2, PAK6, PCCB, PCDHB1, PCNA, PCSK6, PEAK1, PFN1, PHLDB1,
PHOX2B, PKD2L1, PLA2G4A, PMS2P1, PNLIPRP1, POLL, POMT1, PPEF2, PPFIA2, PPIA, PREX2, PRPS1L1, PRUNE1, PSIP1, PSMB6, PSMD7, RARS2, RASAL2, RBM6, RBMX, RCE1, RCHY1, RCL1, RECQL5, RGR,
RND3, RNF126P1, RPL12, RPL18, RPL19, RPL21, RPL23A, RPL27, RPL30, RPL31, RPL32, RPL37, RPL41, RPL7A, RPL9, RPLP0, RPLP1, RPS10, RPS12, RPS13, RPS14, RPS18, RPS20, RPS24, RPS27,
RPS29, RPS3, RPS3A, RPS4X, RPS6, RPSA, RREB1, S100A6, SCLY, SCNN1G, SDHA, SF3B2, SF3B3, SH3BP1, SIRPB1, SLC13A2, SLC15A1, SLC16A5, SLC19A1, SLC22A14, SLC22A6, SLC30A5, SLC4A2, SLC5A7, SMG6,
SMTN, SMURF1, SNRNP200, SNX24, SOX30, SSX7, ST3GAL4, STAT5B, STEAP4, SUOX, TAS2R7, TBX6, TFAP4, THOC5, TIMM8A, TK1, TKT, TLX3, TMCO1, TMEM106C, TMEM109, TMEM14B, TMEM80, TMPRSS4, TNFRSF21,
TNPO3, TOMM22, TOP3A, TRAF2, TRAFD1, TRGV5, TRIM33, TRPC3, TSC22D2, TTC21B, TUB, UBA6, UBE4B, UNC5C, UPF3B, USE1, VENTXP1, WNT8B, YIF1B, ZBP1, ZMIZ1, ZNF282, ZNF473, ZNF552, ZNF586
